KCNA6
Homo sapiens, CM4AI KOLF21J CRISPRi Gene Perturbation Atlas, Harmonizome

Up-regulated genes (240):
ABCG5, ACKR3, ADH1A, ADM2, AKR1C2, AMER2, ANGPTL3, ANO3, APLP2, APOBEC4, ARHGAP10, ARMCX5-GPRASP2, ASAH2, ASB12, ASB14, ASB15, B3GNT9, BATF, BATF2, BEST3, BIN1, BPIFC, BSX, BTC, C1orf162,
C1QTNF7, CABP7, CASP4, CCDC166, CCL25, CD22, CD226, CD8B2, CDX2, CERKL, CFAP65, CFP, CHRM4, CLEC1A, COA6, COG6, CPO, CPZ, CSF1, CSTF3, CTF1, CTNND1, CXCR4, CXCR5, CYP2C9,
DDX19A, DIRAS3, DMTF1, DNAH10, DNASE1L2, DRD1, DRD3, DUSP29, DYTN, EEF2, EFCAB12, EHBP1, EME1, EMP1, ESPNL, ETFA, FAM167A, FAM186B, FBXL2, FBXO40, FITM1, FRK, FXYD2, FZD1, GABRR2,
GBP6, GDF6, GH1, GJB1, GLP2R, GLUD2, GLYATL1B, GOLGA8R, GOLGA8T, GPLD1, GPR26, GPR50, GPRC5D, GRIK3, GRP, GTPBP10, GUCY2F, HCRTR2, HES3, HMX3, HNF4A, HPR, HSD17B13, HSF4, HSPA1L,
ID1, IFNK, IL10RA, IL18, IL2RG, IL4, INSC, IQCM, IRAK1, IRF2BPL, IZUMO3, JCHAIN, KCNMB1, KIF2B, KL, KLHL33, KLK7, KRTAP5-7, LHX6, LMX1B, LPAR5, LRRC49, LRRC63, LRRC71, LRRC72,
LVRN, MAJIN, MANSC4, MAP1S, MEIKIN, METTL27, MIA, MINAR2, MIXL1, MOGAT1, MS4A6E, MSGN1, MTNR1B, MYADML2, MYLK2, NAA11, NDP, NEUROD2, NHERF4, NLGN1, NLRP6, NPIPB8, NRN1, OAZ3, OPN4,
OR52A5, OR52H1, OR6B1, OTOF, PAGE4, PALB2, PAX2, PCDHA11, PCDHGB1, PCYT2, PDIK1L, PDZD7, PIK3IP1, PIWIL3, PLA2G2C, PLAAT4, PLGLB1, PNLIPRP2, POPDC2, PPM1N, PRDM16, PRR18, QSOX1, RAG2, RNF112,
ROPN1, RRH, RS1, RSPH4A, RTCA, S100A1, S100A14, S100A7, SCRT1, SEC13, SERINC4, SHISA8, SLC10A6, SLC28A2, SLC6A20, SLCO1C1, SMCO1, SMIM32, SMPD1, SMPX, SPAM1, SPDYE6, SPINK14, SQOR, STMND1,
STRIT1, STYXL2, TAT, TBPL2, TEX101, TEX13D, TGM4, THSD8, TLDC2, TLR1, TLR4, TMEM179, TMEM208, TMEM235, TMEM40, TMF1, TMPRSS11A, TMPRSS13, TOB1, TPTE, TRAPPC1, TRAPPC12, TRIM7, TSHZ1, UBE2L5,
UFSP2, UGT2B17, UTP20, VKORC1, VSTM2A, VTA1, VWA3B, WDFY4, WNT10B, WNT16, ZC3H11B, ZFP28, ZNF132, ZNF749, ZNF98
